Organism: Homo sapiens
Source: Harmonizome dataset NIBR DRUG-seq U2OS MoA Box Gene Expression Profiles
Set type: drug perturbation
Association: gene-drug perturbation associations by differential expression of gene following drug perturbation
Measurement: gene expression by RNA-seq

Increased expression (616):
UBC, EIF6, CDC20, PUF60, RUVBL2, TAGLN, IMPDH2, VIM, CCNI, NSUN5, TRAP1, CCT3, KRT18, PSMC3, EIF3D, NUDC, AIMP2, RPS9, TRIP6, SMG9, ADRM1, RBM42, PSMD4, EXOSC4, UBXN1,
DDX56, RPL3, PSMC5, BOP1, EIF3G, FASTKD4, EIF3C, NOP53, SCAND1, EEF1D, TPM2, PQBP1, UBB, SF3B2, DDX39A, EWSR1, PLEC, SNRPB, CCND2, TUBA3C, TUBB4B, GALE, NOSIP, CCT5, RACK1,
RRP9, PKMYT1, SLC3A2, HSP90AB1, PELP1, KIF22, LMNA, ID1, TUBA1C, UPP1, TUFM, NME1, EIF2B4, RANGAP1, TUBA1B, NLE1, ZNRD2, FLOT1, ECI1, WDR46, GADD45GIP1, PES1, TBL3, FBL, WDR74,
SRMS, UROD, VPS28, KRT17, UQCRC1, TACC3, PSMB3, LAS1L, ZYX, HNRNPF, HSD17B10, NOC4L, PRPF6, SNRPA, HGS, STOML2, RSL1D1, IDH3G, PSMC4, AATF, SCO2, CDT1, ZNF581, FARSA, CCDC85B,
AAR2, SNRPC, FAU, ITPA, YIF1A, TIMM50, CDC37, TRIM56, RRP12, COPS6, HNRNPM, CSNK2B, MYL9, PFN1, BLVRB, GPN2, PSMD8, ATP6V0B, PSMB2, ZNHIT2, RALY, PPP1R35, RHOC, ZNF622, NAA10,
NDUFS7, CCNB1, TOMM34, DDX39B, BEX2, LDHB, RPS5, BYSL, GAPDH, TUBA1A, ATP5F1B, ZMAT5, TRIM28, TIMP1, MDH2, AURKAIP1, RPS15, NELFE, TUBB, TBCB, DRAP1, NDUFS3, CSRP1, RASSF7, EBNA1BP2,
OGFR, TMBIM6, CLIC1, CENPT, E4F1, TIMM44, ERCC1, RPS2, EIF2S1, RPL4, ACD, SLX1B, CUTA, RNF181, PSMB6, CTNNBL1, ATP5MC2, PSMB7, PAXX, MZT2B, MAP7D1, DCAF7, HMGA1, EDF1, LGALS1,
PLIN3, BUD23, YBX1, OTUB1, TSSC4, NOP56, IMP4, C11orf68, WDR1, RRP1B, MYL12B, TAGLN2, PACSIN3, EXOSC5, NANS, PSMC2, MRM3, TRIM27, RBM4, CCT2, RNASE7, KIFC1, KIF2C, KCNN4, SF3A3,
POLD2, YWHAB, EIF3H, TFPT, HSPBP1, FAM50A, AKAP8L, PINX1, LRRC59, ATP5F1A, LENG1, AAAS, SF3A1, TOMM40, PHB2, TFIP11, GIT1, DHPS, RUVBL1, CHTOP, FUS, CLTB, XRCC6, RRP7A, NPM1,
POLR1E, ATP5F1D, GADD45A, TBCC, DPF2, PSMA5, BCS1L, UFD1, TUBB2B, NOP2, SNAPC1, ACTR1A, BCAR1, EIF3K, NDUFA3, PSMA7, NDUFS8, NOB1, NDUFA13, EIF3B, IKBKG, ASPSCR1, SNX8, MRPL24, RPL37A,
PA2G4, UCK2, POLRMT, DCXR, PCSK7, IDH3B, SMTN, GPATCH4, NDUFB9, FAHD2B, ANXA2, SNX17, SERTAD1, C8orf33, MFSD2B, RIPOR2, ZNF579, DCTN2, SH3BP4, PRMT5, BRF2, NTMT1, PPME1, ATIC, NTHL1,
SAMM50, LRWD1, CCT4, NDUFV3, LIN37, POLR2G, MRPL30, MZT2A, FAHD2A, PSMD3, XRCC5, TNFRSF12A, RPP25L, TIMM17B, HAUS7, IFRD2, GPKOW, PSME2, AAMP, OSGIN1, SNW1, POLDIP3, FKBP4, EIF5AL1, ARMC6,
DOHH, MRPS18B, RANBP1, NASP, TRMU, CSRNP1, DNTTIP1, SQSTM1, SRRT, CCT8, RTCB, PTGES3L-AARSD1, EMG1, CIB1, RNF114, RBM14-RBM4, WDR77, CCT6A, YIF1B, ATG4B, CIAO1, CTU1, NDUFV1, SF3B4, METTL3,
HDAC5, GRHPR, CSTF2, TRMT61A, MRPL21, COPE, DHX37, SGF29, XRCC1, PRMT1, MAP1S, POLR3D, AURKB, NOP16, GRWD1, PAFAH1B3, FTSJ3, NDUFB11, SNAPC2, RANBP3, PIMREG, ENO1, AIMP1, CCDC86, RNASEH2A,
POLA2, NDUFA10, GUK1, JUN, MCM7, LRRC41, SPHK1, THOC6, ILF2, NUDT5, MRPL36, RPL19, IL32, MRTO4, NRBP1, NUP85, LSM7, FES, JMJD6, MAPKAPK3, TNFAIP8L2-SCNM1, C11orf24, YJU2, COMMD4, KISS1,
ZNF296, DNTTIP2, GPAA1, NDUFAF3, UFSP1, PTTG1, RPL18, EEF1AKMT4, VGF, ILK, DDX49, CAVIN1, CALD1, RPSA, EXOSC2, TROAP, VPS72, COMMD5, PSMB1, EIF2B5, ETHE1, PTGES2, CTU2, TRAPPC4, NCAPH2,
MRPS25, ELOB, EFTUD2, POC5, MRPL40, ENKD1, PLK1, ZNF787, UTP14A, UTP4, UBE2S, APEX1, HNRNPU, FLNC, YDJC, OSER1, PSME1, MRPL46, ARPC4-TTLL3, AIFM2, MYC, GTF3C5, SURF2, PRMT7, KPNA2,
RP9, PPP6R1, CCT7, PRDX5, SPAG5, EID2, C1orf35, PFDN2, BANP, RCC1, RHOG, INTS11, DCTPP1, DELE1, FANCE, CREB3L4, UMPS, POLR3C, NOP58, SUPT5H, MRPL37, PPP1R14B, PPIE, RPUSD2, PFDN5,
RNF40, CHMP2A, IRAK1, EXOSC10, CCDC51, MDH1, ENAM, CORO1C, TANK, RNF25, GSTP1, MAP2K3, IP6K2, CCHCR1, TXNL4B, TPX2, NOL6, LDLR, TGFB1I1, ETV4, GTF2F1, NOL7, AUP1, XAGE1A, MRPL12,
WDR54, RNASEH1, SUGP1, POLR2L, PACSIN2, PPM1G, RNASE1, NGDN, MISP, PELO, TEDC1, RANGRF, UTP3, BLVRA, DDX5, COX8A, AK2, CREB5, DYNC1LI1, TXLNA, AVPI1, EIF3F, LIMK2, NONO, SF3A2,
LRRC47, RPL10L, GRK6, RBM12, AP5Z1, DFFA, PAICS, DDX10, TUBB2A, AKAP8, PHLDA3, MRPS5, UBTF, MVP, NDUFA11, FLII, TPGS1, MRPL4, DHX15, ZNF574, ROMO1, CDK5RAP1, ATP5PB, TEAD4, NFKB2,
NPPB, DOK1, RFPL4AL1, REEP5, PSMD12, CDCA3, YRDC, EPHA2, ALKBH7, DNAJC17, ARHGDIA, SURF1, IRF3, GART, TENT5B, NHP2, SLC25A39, UBE2Z, CORO7-PAM16, SERF2, STYXL1, KRI1, NFKBIB, MRPL47, RFNG,
SNRPD2, GNL1, EMD, DNAJC11, CD2BP2, UBA52, CORO1B, BOLA2B, COX6A1, PSMG4, ZMPSTE24, NDUFB7, TMEM205, MCM5, POLR2C, VPS25, PMPCA, MPG, INF2, SGTA, RPUSD3, SELENON, PEX14, MRPL41, APRT,
BAD, YTHDF2, HEBP1, URB1, ZNF593, TSTD1, SCYL1, PTRH1, ARFGAP1, ATP5MC1, IFITM3, SMARCD2, ARFRP1, MAGOHB, DNLZ, TARDBP, DUS3L, NAGS, C19orf33, PRPF19, FAM120C, SNU13, BCL7C, UTP6, SNRPB2,
GET3, PDLIM4, RPL35, ALKBH2, ATAD3B, TXNRD2, PLEKHN1, PSMA3, NFYC, RPP21, GNB1L, RPF2, PPP1R18, ATG101, PEX16, NUFIP1

Decreased expression (514):
SCD, TPT1, CALR, ERG28, TMSB4X, CLPTM1L, DDIT4, CLU, CTSL, SERPINH1, DHCR7, DHCR24, HERPUD1, SFTPA2, CRYAB, NPC2, TGFBI, RPS28, HSPA5, S100A10, FADS2, PCLAF, PMEPA1, CPA4, DHRS2,
CXCL14, RPL23, RPL34, COL1A1, ADGRG1, MUSK, PDIA6, LOXL1, GSN, PRDX1, SPARC, MSMO1, P4HB, SDF2L1, HAPLN1, GLS2, TNFSF9, RPL22L1, CLDN4, ADIPOR2, TPM1, TMED9, PTMA, PLAT, CTSB,
FDFT1, CMTM3, CRELD2, MFAP2, P4HA2, COMMD6, SUMO2, CCN2, BMP4, KDELR3, SLC38A2, IER3, BEST1, CCNG1, COL4A2, ZBED11, JUND, RPS27L, S100A4, MTHFD2, DNAJC1, CKAP4, PLOD1, MICA, KCNMB4,
ZCCHC24, RPS16, FSTL1, SSC4D, RPS12, KRT10, MESD, PHGDH, TRIM16, NUDT15, AMIGO2, ITGAE, TMEM37, METRNL, NDN, MAGED1, HSP90B1, SDC3, APLP1, TRAPPC1, SRSF2, TMEM97, WNT11, PDLIM1, GSTM4,
OLFML3, LMAN2, NDRG1, RHBDD2, CALB2, PINK1, DBI, PGK1, QPRT, RPL27A, SERPINE2, PDIA4, HMGCS1, TMA7, ALDH3A2, PTRHD1, CTSV, THY1, MANF, LAMP1, TXNDC5, LMBR1, SLC1A5, MARCKSL1, MAP1B,
VMP1, RBP1, FAM114A1, TIMP3, CYTH3, KLK6, AP1M2, RAP2B, CNPY4, STMN1, XPO1, SH3D19, SLC6A9, MMP2, HNRNPAB, SARAF, SLC12A7, SCARA3, RPS8, EIF1, SSR2, SLC22A17, LOXL4, ANXA5, OAT,
BMERB1, ARL4C, RPS11, ASAH1, BIRC5, TPST1, CD70, SRSF3, EDN2, CCDC167, PDXK, EFNA1, FASN, EXT2, EIF4EBP1, GPT2, CCDC80, TMED10, RPL13A, CDK2AP2, P3H1, KIF3C, ZDHHC4, LFNG, ASPHD2,
DYNLL1, CALM1, TMSB10, GNAI2, APMAP, PDIA3, UBE2E3, CAMK2N1, SLC7A5, MOB1A, COL4A1, ANXA8L1, RPN1, JUP, CA12, EIF4G2, HMGCR, RRM2, GNPTAB, AK5, SYTL1, DHX40, FKBP9, RNASE3, CANX,
RPL23A, NOMO2, BNIP3L, CCDC3, CASP3, TLN1, PDPN, EPHB6, PLEKHG2, SMIM29, TAF11, LAMTOR5, ACSL3, RARRES2, GID8, HAPLN3, POMGNT2, MED28, RPS4X, GLIPR2, LSM2, KREMEN2, YWHAQ, SDC2, MVD,
IGFBP5, ICMT, LRRN1, USB1, S100A3, SREBF2, RPS17, SFRP1, FTH1, TPST2, VAMP8, SNX5, PTGES3, IGFBP6, MBOAT2, EPHB2, SLC2A3, TCP11L1, CCL26, MELK, PROCR, MN1, LAPTM4B, CAV1, SEL1L3,
CDH13, COL18A1, UBL4A, VOPP1, DNAJC9, TOMM7, LAMA5, SGPL1, IDH2, PLCD1, ZNF90, ARL6IP1, NEK6, KTN1, NREP, SDC1, LGALS3BP, SGCB, CYB561, MRGBP, RPL12, DKK3, ADI1, RPL32, CD81,
DPY19L1, RPS13, TMX1, GPC4, CROT, REXO2, CD59, ATP5PF, UBE2D4, ZNF207, CDA, OST4, CDKN2C, CHAC1, SMPDL3B, FOLR2, TMSB15B, LAMC2, GALNS, EI24, GSTK1, LYPD1, STARD4, SHISA9, PPP1CC,
CALU, CNFN, SCX, MSL3, ATP6AP1, CTSH, SSR1, RPS20, GALNT10, GNA12, RPS23, CYB561D2, F2R, PTK7, GPRC5A, NES, MORF4L1, RHNO1, NADSYN1, COL16A1, RNF138, FOXF2, SDR39U1, DCBLD1, ITGA5,
FKBP1B, SQLE, IDH1, GXYLT1, AEBP1, RILPL2, LCK, NMT2, COPS9, HR, SRSF7, PHLDA1, RTL8C, OS9, VDAC1, RAB11FIP4, ARPP19, RTN4, SND1, TTYH3, PRAG1, TSPAN3, ITGB1BP1, SOAT2, GM2A,
FAM229B, GRN, SRSF5, TWF1, TNFRSF1A, KDELR2, LGMN, NUCKS1, IGF1R, MELTF, RAB7A, C6orf15, EDIL3, ZCCHC17, LRPAP1, LRRN2, ELOVL6, PCYOX1L, PRMT2, PI4KA, ZMIZ1, ITGAV, ZNF511, IFT52, SUN3,
RNF141, IVNS1ABP, NECTIN4, HLA-C, FOXN3, STARD7, S100A2, PHF20L1, TYMS, HOMER2, SEPTIN6, SHFL, APBB2, C1D, GAS6, RAB22A, SMYD2, RPL39L, ATF4, TBCD, TMED3, PFDN1, KRT75, SEPTIN3, GPR146,
KIF20B, EMC10, MT1E, LACTB, PIGS, SRP14, NIPSNAP1, IGFBP7, MMAB, LHPP, FUCA2, PCOLCE, ANAPC16, SMAD7, GADD45B, SLC25A1, CALM2, SLC7A11, INSIG1, THEM6, TSPAN5, PLXNB2, BRD3OS, DNAJB1, SVIP,
SYNGR3, EFR3A, SS18L2, SOX4, KCNK1, GUCD1, BLOC1S6, ATMIN, L1CAM, PON2, DNASE2, RHOBTB3, PFKFB4, EEF1B2, NBEAL1, ARLN, LOX, UBE2Q2, SEC11A, RAB7B, CMBL, FDXR, TMEM53, RPS7, NFIB,
POLGARF, HNRNPD, RNF103-CHMP3, SNRPN, GLB1, LUC7L3, CDKN1B, LMBR1L, EIF2S2, CD99, BIRC7, TMED4, SERPING1, MT1X, ARRB1, MPHOSPH6, GALNT2, SEMA3B, PRKAR2B, SH3BP5, S100A11, EIF2S3, RASSF4, PXDN, ITM2B,
FAM107B, S100A6, ASS1, PAPOLA, CFH, SPTB, CRELD1, GRB10, FZD4, MBOAT7, N4BP1, LTBP3, SNX6, MTFMT, UBAP1, TMEM219, FXYD6-FXYD2, C1QTNF12, PRPS2, RPL30, GINS2, ISCA1, RTN4R, PPIA, SPNS1,
PBXIP1, P3H4, RHEB, GRK3, NDUFB2, TCF19, PPIC, LOC102724023, EXT1, SERPINF2, MAB21L4, EVL, JPT2, ENTPD4

Gene list: AD-06-OB47_1uM
Dose=1uM, N-(4-aminobutyl)-5-chloronaphthalene-2-sulfonamide, CYP2C19 gene modulator targeting CYP2C19 (Novartis, 4299)
Link: https://pubchem.ncbi.nlm.nih.gov/compound/4299
